# L-8

Organism: Homo sapiens
Source: Enrichr library LINCS L1000 Chem Pert Consensus Sigs
Set type: genes differentially expressed after treatment with a drug or compound
Resource: https://maayanlab.cloud/sigcom-lincs/#/Download

Up-regulated or higher (246):
ABCA8, ACKR1, ACTB, ADAMTS1, ADD3, ADGRE1, ADIPOQ, AGR2, AGT, AK1, ALDH1A3, ALDH3B2, ANKRD27, ANKRD28, ASNS, ATAD2, AXL, AZGP1, B2M, BAD, BUD23, C1R, C1S, C2CD2, C3,
CALB1, CASP8, CAVIN3, CCL19, CCL21, CD320, CD59, CDH19, CFD, CHPT1, CHST2, CLASRP, CLTB, CNN1, COL15A1, COL16A1, COL21A1, COL6A3, COL9A3, CRISPLD2, CST3, CST6, CX3CR1, CXCL12, CXCL5,
CXCL6, CYC1, DEPTOR, DES, DGKD, DHRS2, DIABLO, DKK1, DLD, DLK1, DLX2, DNAJA3, DSP, E2F2, ECI2, EIF3K, EIF5, EIF5A, ELF1, ELOVL2, ENTPD6, ERGIC3, FABP4, FAM171A1, FBLN5,
FBN2, FOXC1, FOXF1, FOXF2, FSTL1, FXYD5, G0S2, GABRP, GAL, GALNT2, GNG11, GPI, GYPC, HAS1, HAT1, HEY1, HMGCS1, HOXC6, HSPB8, IFI6, IFITM1, IFITM3, IFRD2, IKBKE, IL11,
INPP4B, INSL3, IRAK1, IRX5, ITPR3, ITPRID2, JADE2, JCHAIN, KCNJ16, KRT5, KRT7, KRT81, LAMB3, LAMC1, LAPTM4B, LDHA, LDOC1, LGALS1, LGALS3, LGALS3BP, LRRC31, LSM5, LTBP1, LTBR, LYPLA1,
MAMLD1, MAP7, MBOAT7, MCUB, MEOX2, MIA, MMP7, MSX1, MT1E, MT1F, MT1G, MT1HL1, MT1M, MYBPC1, MYH11, MYLK, NAMPT, NBPF10, NDUFV1, NFKB1, NNMT, NOTCH2, NOTCH2NLA, NQO1, NR2F2,
NR3C1, NRIP3, OBSL1, ODC1, OSR2, PBK, PDLIM4, PLAC8, PLIN1, PLPP2, POLR2I, POPDC3, POSTN, PPARG, PPIF, PRAME, PRDX2, PRKCA, PRKCZ, PRMT1, PSAT1, PSME4, PTGDS, PTGES, PTHLH,
PTP4A2, PUF60, PYGB, RAB5IF, RAD51C, RBMS1, RELB, RGS20, RPN2, RUBCNL, RUNX1, RUNX3, S100A10, S100A11, S100A2, S100A6, SCUBE2, SERHL2, SERPINA3, SERPINE2, SFRP1, SGK1, SLC22A4, SLC25A12, SLC26A3,
SLC2A4RG, SLC7A5, SNAP25, SPAG6, SPATS2L, SPIB, SRPX, SST, STAP2, STAR, STK10, SVIL, SYNM, TAC1, TARP, TCFL5, TCL1A, TFF3, TFPI, TFPI2, TGFBR3, TIMP1, TIMP4, TKTL1, TLR4,
TM4SF1, TMX4, TNC, TNFAIP2, TNFAIP3, TNFRSF10B, TPM2, TRH, TRIP6, TXNIP, UBE2E3, UBE2M, UBE2S, UQCRFS1, VTCN1, WFDC2, WTAP, WWTR1, YBX3, ZCCHC24, ZNF586

Down-regulated or lower (247):
A2M, ABHD6, ACAA2, ACKR3, ACSL1, ACTN1, ADGRG2, ADM, AKR7A2, ALCAM, ALDH1A1, AMOTL2, ANOS1, ANXA1, ANXA3, ANXA4, ARG2, ARHGDIB, ARHGEF3, ARMCX2, ARNT2, ARPP19, ASPN, ATF3, ATP6V1D,
ATP8B1, BCL2A1, BEX1, BEX4, BGN, BHLHE41, BLNK, C1QB, C5AR1, CADM1, CALD1, CAMK2N1, CAMP, CASP10, CBX1, CCL13, CCN1, CCN2, CCNB1IP1, CD14, CD163, CD200, CD209, CD40, CD52,
CD74, CD86, CDC42BPA, CDK14, CEACAM5, CEACAM6, CFDP1, CHN1, CHST15, CIAO3, CLEC11A, CLEC4A, CLIC5, COL11A1, COLEC12, COXFA4L2, CPE, CPVL, CRABP2, CRIP2, CRK, CSRP2, CUX2, CXADR, CYFIP2,
CYP1A1, CYP26B1, CYP4B1, DAAM1, DACH1, DAPK1, DDX3Y, DEFA4, DEGS1, DEK, DNAJB6, DNTT, DOCK4, DPYSL2, DUSP1, EAPP, ECM1, EGR2, EIF1AY, EMX2, ENO2, ENPP1, ENTPD1, ERAP2, EVI2A,
FBP1, FBXL5, FCGR2A, FCGR2B, FCGR3B, FGFR2, FGL2, FLT1, FRMD4B, FZD5, GAS1, GBP1, GDI2, GIMAP4, GJA1, GNA15, GNAQ, GPER1, GPNMB, GRB7, GREM1, GUCY1B1, HBEGF, HEPH, HILPDA,
HNMT, HOPX, HSPA6, IDH2, IDO1, IRS1, ITGB2, IVNS1ABP, KCNK3, KCTD12, KDM5D, KDR, KLF9, KMO, LDB2, LIN28A, LMO2, LPCAT1, LRRC15, LYZ, MAFB, MAL, MMP10, MMP9, MS4A4A,
MTHFD1, MUC4, MYCL, MYRF, NANOG, NAP1L3, NCF2, NEDD9, NELL2, NFATC3, NOX4, NRCAM, NXN, OGFOD1, ORM1, PALLD, PCGF2, PCK1, PCNA, PDE2A, PDE8B, PDE9A, PDGFC, PEG3, PFKL,
PFN2, PLA2G4A, PLA2G7, PLEKHA1, PLEKHM1, PODXL, PRKCH, PRKCQ, PROM1, PTTG1IP, RAB11FIP2, RAB38, RARRES2, RBBP8, RBM3, RBM34, RBM47, RBPJ, RCAN1, RETREG1, RGCC, RGL1, RGS5, RHOB, RNASE1,
RNASE6, RPS4Y1, RRAGD, RSL1D1, S100A12, S100A8, S100A9, SAMSN1, SDC2, SEMA3F, SERINC5, SERPINA1, SH3BGRL, SHTN1, SLC1A1, SLC7A7, SMCO4, SNX10, SNX11, SPP1, ST6GAL1, STON1, STX3, TDO2, THBS3,
THY1, TLN1, TM4SF4, TMEM45A, TMSB15A, TNFSF4, TOX3, TSC22D2, TSPAN12, TSPAN13, TYROBP, UBE2G2, VEGFA, VOPP1, VSIG4, WDR7, WLS, YME1L1, ZBED2, ZKSCAN1, ZMAT3, ZNF32
